# Loperamide (hydrochloride)_KATO III

Organism: Homo sapiens
Source: Harmonizome dataset Tahoe Therapeutics Tahoe 100M Perturbation Atlas
Set type: drug perturbation
Association: gene-drug perturbation associations by differential expression of gene following drug perturbation
Measurement: gene expression by RNA-seq

Loperamide (hydrochloride) perturbation in KATO III cell line (Tahoe Therapeutics)

Increased expression (100):
GOLGA4, NPSR1, HSP90B1, PDIA3, MAML2, HSP90AB1, HSPA5, ZCCHC7, FNDC3B, HYOU1, FGFR2, MBNL2, IARS1, GFPT1, GMDS, SYNE2, KLHL29, HSPD1, PDIA6, TES, CANX, GARS1, FAM13A, VEGFA, TMF1,
TAF15, BIRC6, P4HB, HM13, DSTN, SET, ERRFI1, TNIK, SRP54, MTHFD2, CDK13, TTC3, COG5, TAF1D, GOLGB1, ENO1, AKAP9, HNRNPDL, PPP1R15A, HKDC1, SETD5, CTNNA1, ITCH, KMT2E, RAB6A,
HNRNPC, CDK6, GRB10, PGM3, AGAP1, ATXN1, NUP58, KDM2A, EIF4G1, NPM1, KMT2C, TRPS1, ARHGAP32, CSNK1A1, TANC1, SCFD1, VMP1, ITGA6, MLEC, TNKS, EIF2A, TPM3, EHBP1, ERO1A, ANXA3,
HELZ, ESYT2, TRAM1, KIF16B, DNAJC3, TRA2A, MINDY2, PHF3, MYO5B, SND1, FNIP1, ZFC3H1, HERPUD1, EGLN3, SEC31A, SEL1L, HERC4, UBA6, SRRM2, SPCS2, PMM2, DNAJB11, LRPPRC, WARS1, RPS7

Decreased expression (100):
- TMSB10 (thymosin beta 10)
- GAPDH (glyceraldehyde-3-phosphate dehydrogenase)
- EMP1 (epithelial membrane protein 1)
- CTNNB1 (catenin beta 1)
- RPL35A (ribosomal protein L35a)
- GPRC5A (G protein-coupled receptor class C group 5 member A)
- TPT1 (tumor protein, translationally-controlled 1)
- TMC5 (transmembrane channel like 5)
- B2M (beta-2-microglobulin)
- S100A10 (S100 calcium binding protein A10)
- RPS19 (ribosomal protein S19)
- RPLP1 (ribosomal protein lateral stalk subunit P1)
- ACTN4 (actinin alpha 4)
- FTL (ferritin light chain)
- IFI27 (interferon alpha inducible protein 27)
- LOC112694756 (uncharaterized LOC112694756)
- RRBP1 (ribosome binding protein 1)
- LOC102724023 (glutamine amidotransferase class 1 domain containing 3B)
- H1-0 (H1.0 linker histone)
- RPS21 (ribosomal protein S21)
- S100A9 (S100 calcium binding protein A9)
- EPCAM (epithelial cell adhesion molecule)
- EZR (ezrin)
- TM4SF1 (transmembrane 4 L six family member 1)
- S100P (S100 calcium binding protein P)
- ATF5 (activating transcription factor 5)
- TXNRD1 (thioredoxin reductase 1)
- HLA-E (major histocompatibility complex, class I, E)
- ACTG1 (actin gamma 1)
- CLDN4 (claudin 4)
- RPL19 (ribosomal protein L19)
- HLA-C (major histocompatibility complex, class I, C)
- KRT8 (keratin 8)
- RPL23 (ribosomal protein L23)
- RPL38 (ribosomal protein L38)
- TNFRSF21 (TNF receptor superfamily member 21)
- CD55 (CD55 molecule (Cromer blood group))
- SERPINB1 (serpin family B member 1)
- COXFA4 (cytochrome c oxidase associated subunit FA4)
- HLA-B (major histocompatibility complex, class I, B)
- IFI6 (interferon alpha inducible protein 6)
- PTMA (prothymosin alpha)
- ST14 (ST14 transmembrane serine protease matriptase)
- EIF1 (eukaryotic translation initiation factor 1)
- RPL28 (ribosomal protein L28)
- RPS24 (ribosomal protein S24)
- KLF6 (KLF transcription factor 6)
- ITGA2 (integrin subunit alpha 2)
- HLA-A (major histocompatibility complex, class I, A)
- CEACAM6 (CEA cell adhesion molecule 6)
- GSTP1 (glutathione S-transferase pi 1)
- RPL12 (ribosomal protein L12)
- TMEM45B (transmembrane protein 45B)
- H3-3B (H3.3 histone B)
- TUBB4B (tubulin beta 4B class IVb)
- ARL6IP1 (ARL6 interacting reticulophagy regulator 1)
- RPL34 (ribosomal protein L34)
- RPL8 (ribosomal protein L8)
- ELF3 (E74 like ETS transcription factor 3)
- RPL32 (ribosomal protein L32)
- RPLP2 (ribosomal protein lateral stalk subunit P2)
- ID1 (inhibitor of DNA binding 1)
- PPDPF (pancreatic progenitor cell differentiation and proliferation factor)
- LMO7 (LIM domain 7)
- RNF213 (ring finger protein 213)
- RALY (RALY heterogeneous nuclear ribonucleoprotein)
- SCD (stearoyl-CoA desaturase)
- SEPTIN9 (septin 9)
- RPL36 (ribosomal protein L36)
- RPL35 (ribosomal protein L35)
- KRT19 (keratin 19)
- MYL12B (myosin light chain 12B)
- MUC17 (mucin 17, cell surface associated)
- RPL26 (ribosomal protein L26)
- YWHAB (tyrosine 3-monooxygenase/tryptophan 5-monooxygenase activation protein beta)
- ANXA2 (annexin A2)
- RPS29 (ribosomal protein S29)
- RPL27 (ribosomal protein L27)
- IFITM1 (interferon induced transmembrane protein 1)
- LMNA (lamin A/C)
- PNRC1 (proline rich nuclear receptor coactivator 1)
- IFITM3 (interferon induced transmembrane protein 3)
- RPS15 (ribosomal protein S15)
- PRSS3 (serine protease 3)
- CALM1 (calmodulin 1)
- JUP (junction plakoglobin)
- HSP90AA1 (heat shock protein 90 alpha family class A member 1)
- RPS8 (ribosomal protein S8)
- UBE2H (ubiquitin conjugating enzyme E2 H)
- RPL9 (ribosomal protein L9)
- ATP5F1E (ATP synthase F1 subunit epsilon)
- CYSTM1 (cysteine rich transmembrane module containing 1)
- PARP4 (poly(ADP-ribose) polymerase family member 4)
- NPEPPS (aminopeptidase puromycin sensitive)
- WWC1 (WW and C2 domain containing 1)
- PTPRF (protein tyrosine phosphatase receptor type F)
- MDK (midkine)
- RALGAPA2 (Ral GTPase activating protein catalytic subunit alpha 2)
- LY6E (lymphocyte antigen 6 family member E)
- ITGB4 (integrin subunit beta 4)
